Set: CRCGN015_MCF10A_48H:D06
Species: Homo sapiens
Database: Harmonizome dataset Carcinogenome Chemical Perturbation Carcinogenicity Signatures
Description: fm550 perturbation at 48 h in MCF10A (Carcinogenome)
Set type: small molecule perturbation
Association: gene-small molecule perturbation associations by differential expression of gene following small molecule perturbation
Measurement: gene expression by L1000 assay

Increased expression (4):
SUV39H1, WASF3, WIF1, GATA2

Decreased expression (3):
ACOT9, YTHDF1, VDAC1
